Comparative Mouse Th17 Priming GSE52260 1
Mus musculus, Enrichr library RNAseq Automatic GEO Signatures Human

Study: GSE52260
Set type: genes differentially expressed between conditions of a GEO RNA-seq study

Up-regulated or higher (250):
Tnnc2, RP11-18B3.3, AC013474.4, BAGE2, Abhd17b, Tmem40, RP11-677N16.1, Gldn, Luc7l3, Adh4, Loxl4, Ccdc85c, Cldn2, HIST2H3A, AC006195.2, DYNLT1, FRG1FP, A2MP1, BCORP1, Col10a1, PAICSP1, RP5-849H19.2, Zfp326, Slc24a2, CTD-2262B20.1,
ATP5G2P3, TSPAN19, LINC00202-2, HMGB3P14, LL0XNC01-131B10.2, Triml2, RP11-228M15.1, NDUFB5P1, Mycbpap, LINC00264, Adgrv1, Reps2, Fam81b, Zfp280d, RP11-226E21.4, RP11-1016B18.1, Rgn, CROCCP3, Pde6c, Lrat, CTD-2301A4.3, Stmn3, Bhlhe40, RP11-326C3.4, Zfp462,
Rbfox3, Tnxa, Tldc2, RP11-402K9.1, RP11-2H8.4, RP5-1049G16.4, Lgsn, MTCO3P29, ATP5HP4, RP11-10L12.2, Papss2, Oxnad1, RP11-484L7.1, DHX9P1, RP13-638C3.6, Tgm4, Intu, Pcdha5, Sorcs3, CDC42P5, CENPUP2, LRRC37BP1, Kbtbd12, CTD-3236F5.1, RP11-613F22.6,
INSL4, RP11-271K11.5, Zbp1, Prdm5, RP11-799D4.1, ADAMTS7P3, RPL12P18, RP11-702H23.2, Nme9, Ankrd61, RP11-124L9.2, FTH1P24, Sorbs3, Slc28a2, DUTP2, Ttc16, RP11-203L2.3, CTB-75G16.1, AC108448.2, MAGOH2P, IGHVII-30-43, RP3-425C14.6, Zscan30, NENFP1, Rnpc3,
C9orf72, RP11-511H9.3, Galnt5, H1f7, CTBP2P7, Prss51, Adcy2, Arhgef11, Bhlha15, LOC401913, Adgrd1, Asb15, Slitrk4, PHBP9, ZMYND19P1, Mturn, EEF1DP7, Vwa5b1, Zfp128, Ccl27a, Pcsk5, Ccdc30, Pp2d1, CACYBPP1, AC008686.1,
Rgs2, XXBAC-B562F10.12, F13a1, HIST2H3C, Txnip, ANKRD36BP2, Sema5a, RP11-627K11.3, RP11-114M5.1, TAGLN2P1, AC019084.7, C11ORF65, RP5-867C24.1, RP11-128B16.5, NDUFB4P6, SSX7, TPRKBP2, RP11-289A15.1, TBC1D3C, Kat7, RP11-1264N5.1, Tff2, RP11-382A20.1, KLRF1, KYNUP3,
Vstm1, B3GALNT1P1, AC159540.14, Ttc6, MFSD1P1, Ccdc66, UBE2CP1, Nrip2, Rp1, Nova1, Ica1l, CCDC144A, Spdya, Tmem182, APOL4, RP11-317B3.2, Dnajb13, YAP1P1, SRP54-AS1, MTND4P15, RIMKLBP2, RPL23AP34, AP002962.1, NBPF2P, COX6CP1,
KRT18P7, Lmod2, Pnma5, AC006042.8, Lamb1, Carf, ZNF578, Evx1, VDAC1P8, Fam221b, ZNF844, Gorab, Cfap46, RP4-800G7.2, Trim31, GAPDHP42, Zbtb25, RP11-521C10.1, Abo, Tmem255a, MRPS31P5, Klrc1, Stk33, LINC00672, AC007875.2,
KYNUP1, RPS15AP24, Grin3a, Meioc, RP11-259G18.1, Asb14, ERV3-1, SDHDP6, Sulf2, C2orf91, ZNF442, HNRNPA1P54, Frk, Lrrc3c, Garem1, ZNF627, Chrnb3, Tafa1, Celf5, Nrg4, Rap1gap2, Eya2, ZNF19, AC007899.3, MTND3P23,
KRT17P7, H2ab3, Gria4, CALM2P2, Adprm, Aqp7, RP11-188C12.2, Tm2d1, Tmem220, RP11-430C7.2, Vnn1, Rbm43, Emx2, Efcab3, Etfbkmt, RP11-30L15.4, FTH1P1, RP11-1023L17.1, LINC01347, FCGR2C, Osmr, RP11-492D6.3, Kcnj6, ARSF, Ophn1

Down-regulated or lower (250):
Fkbpl, Emc6, Dusp2, Rnf34, Rnf185, Hnrnpf, Grpel1, Gpr137, Mtmr12, Chmp2a, Slc39a9, BTF3L4P2, Ppp2r1a, Snapin, Manf, Klhl25, C16ORF91, Eif4a1, Lsm1, Hnrnpk, Uap1, Get3, Aamp, Cep19, Icos,
Ubl5, Stard7, Rad1, Taf5l, Nfkbib, Arf6, Bsg, Ss18l2, Txlna, Mad2l1bp, Nhlh1, Zswim3, Ctr9, Pabir1, Puf60, Cd164, Lyset, Mid1ip1, Prpf38a, C14ORF142, Coq7, Bzw1, Nfe2l3, Dnal4, Pip5k1a,
Actb, Mfn2, Tmem60, Rbm14, Med18, Lman2, C12ORF49, Dnaaf2, Ptbp1, Fadd, Ube2z, Trappc4, Opa3, Paf1, Ccdc97, Tubb4b, Zdhhc5, Pdxk, Tor1b, Nrbp1, Timm23, Rpn1, Fam220a, Scamp2, Slc7a5,
Trmt10c, Mis12, Tmco1, Gtf3c1, Rbm42, Inip, Polr1h, Ppp4c, Adat3, Srpra, Ppp1r11, Hspa9, Fam174a, Daxx, Syncrip, Abce1, Tmem126a, Pex12, Rbm8a, Fam222b, Pgk1, Klhl18, Ppp1r18, Hyou1, ZNF646,
C12ORF73, Chtf8, Rab29, Bloc1s4, Ilf2, Hps5, Pnp, Hax1, Slc25a32, Med31, Cd81, Szrd1, Gpn1, Calm2, Tlnrd1, Sf3b4, Pbdc1, Tm9sf1, Camta1, Plekhf1, Chmp1a, Arhgdia, Eif2s2, Il27ra, Nubp1,
Dnajc7, Irf4, Isg20l2, Snapc1, Zbtb42, 2510039O18Rik, Zbtb7a, Ubb, Aco2, Rps19bp1, Wbp4, Med19, Tnfaip1, Pygo2, Derl1, Tinf2, Actr1a, Mrpl50, Prpf6, FAM200A, Smg5, Tnf, Snx32, Plpp5, Trim28,
Cox20, Egr2, Tm9sf2, C8ORF76, Prkar1a, Dnaja1, Ccdc47, Calr, Obi1, Sf3b5, Zcchc3, C19ORF25, Nasp, Tmem102, Ifnar1, C1ORF43, Oat, Adrm1, Pus3, Jagn1, Srf, Myd88, Trmt6, Amd1, Mpdu1,
Serp1, Wdr44, Nip7, Dnajc5, Tmed9, Fkbp2, Pqbp1, Yrdc, Cnot9, Med1, Cnot3, Nipa2, Tob2, Srsf2, Txndc17, Sertad3, Uqcc5, Eif4e2, Tmbim6, Zfp473, Klf16, Psmd8, Jam3, U2af2, Snrpb,
Cox6a1, Mepce, Dpm1, C21ORF59, Prss12, Ube2q1, Kctd5, Chrac1, Mgat2, Rraga, Rab1b, Cant1, Rnh1, Mrpl27, Elp5, Oaz1, C5ORF22, Krt10, Gskip, Rer1, Mydgf, Surf4, Abcf1, Atg101, Chrna10,
Selenos, Etf1, Rpl36al, Cops3, Sart3, Polr2k, Arcn1, Nxt1, Pias4, Lamtor3, Morf4l2, Sap18, Phrf1, Bag6, Ppib, Arf1, Mafg, Mesd, Hsp90b1, Tollip, Hnrnpa0, Eif4a3, C14ORF119, Rtf2, Pdrg1
